Gene list: BRD-A25088322_-666_HT29_6.0_h_10.0_um
Species: Homo sapiens
Database: Harmonizome dataset LINCS L1000 CMAP Signatures of Differentially Expressed Genes for Small Molecules
Set type: small molecule perturbation
Association: gene-small molecule associations by differential expression of gene following small molecule perturbation
Measurement: gene expression by L1000 assay

Increased expression (36):
- GCLM (glutamate-cysteine ligase modifier subunit)
- PCOLCE2 (procollagen C-endopeptidase enhancer 2)
- EPHX1 (epoxide hydrolase 1)
- SLC7A11 (solute carrier family 7 member 11)
- ATF3 (activating transcription factor 3)
- AKR1C1 (aldo-keto reductase family 1 member C1)
- HSPA1A (heat shock protein family A (Hsp70) member 1A)
- AKR1C2 (aldo-keto reductase family 1 member C2)
- HPCAL1 (hippocalcin like 1)
- HMGA1 (high mobility group AT-hook 1)
- DNAJB1 (DnaJ heat shock protein family (Hsp40) member B1)
- ME1 (malic enzyme 1)
- ADM (adrenomedullin)
- S100A8 (S100 calcium binding protein A8)
- TSPAN7 (tetraspanin 7)
- YTHDF1 (YTH N6-methyladenosine RNA binding protein F1)
- DUSP5 (dual specificity phosphatase 5)
- SLC30A1 (solute carrier family 30 member 1)
- IER5 (immediate early response 5)
- HSPA6 (heat shock protein family A (Hsp70) member 6)
- AQP1 (aquaporin 1 (Colton blood group))
- CDKN1A (cyclin dependent kinase inhibitor 1A)
- HMOX1 (heme oxygenase 1)
- CFD (complement factor D)
- CEBPA (CCAAT enhancer binding protein alpha)
- IL6R (interleukin 6 receptor)
- ALDH3A1 (aldehyde dehydrogenase 3 family member A1)
- BAG3 (BAG cochaperone 3)
- FOSL1 (FOS like 1, AP-1 transcription factor subunit)
- UGDH (UDP-glucose 6-dehydrogenase)
- TXNRD1 (thioredoxin reductase 1)
- HSPH1 (heat shock protein family H (Hsp110) member 1)
- IFI27 (interferon alpha inducible protein 27)
- 1060P11.3
- AKR1C3 (aldo-keto reductase family 1 member C3)
- S100P (S100 calcium binding protein P)

Decreased expression (18):
ADGRL2, ALCAM, BASP1, CSRP1, GATA2, HOXA5, IFITM2, KRT23, LGALS3BP, MARCKS, NRIP1, RGS13, RGS2, RGS5, SOX4, TNS3, TOP2A, XIST
